CPC013 PC3 24H-st4029573-10.0
Homo sapiens, Enrichr library LINCS L1000 Chem Pert

Set type: genes differentially expressed after treatment with a drug or compound
Resource: https://clue.io/

Up-regulated or higher (27):
ADAMTS7, ADH5, ANGPT2, AQP1, BCLAF1, C11orf71, CALU, CCDC59, DLG1, EDA, GNRHR, GRM5, HOXA10, MELK, NABP1, P4HA2, PLXNA1, PRCP, PTK2B, PTPRF, RFPL2, RHOV, SERPINA6, SMC1A, SOX11,
UTP14A, ZNF586

Down-regulated or lower (27):
- CMKLR1 (chemerin chemokine-like receptor 1)
- CAPN9 (calpain 9)
- ANAPC5 (anaphase promoting complex subunit 5)
- MAGOHB (mago homolog B, exon junction complex subunit)
- CCDC144A (coiled-coil domain containing 144A)
- ZSCAN2 (zinc finger and SCAN domain containing 2)
- CASKIN2 (CASK interacting protein 2)
- BICD2 (BICD cargo adaptor 2)
- TOR1A (torsin family 1 member A)
- AAGAB (alpha and gamma adaptin binding protein)
- EPHA3 (EPH receptor A3)
- LBR (lamin B receptor)
- OXCT1 (3-oxoacid CoA-transferase 1)
- HESX1 (HESX homeobox 1)
- CPNE6 (copine 6)
- CAT (catalase)
- SNHG20 (small nucleolar RNA host gene 20)
- ADK (adenosine kinase)
- ASB4 (ankyrin repeat and SOCS box containing 4)
- TSPAN3 (tetraspanin 3)
- GNPAT (glyceronephosphate O-acyltransferase)
- ATP5MG (ATP synthase membrane subunit g)
- CTAGE11P (CTAGE family member 11, pseudogene)
- DLEC1 (DLEC1 cilia and flagella associated protein)
- ATXN7L1 (ataxin 7 like 1)
- GNB1 (G protein subunit beta 1)
- PRR5 (proline rich 5)
